Gene list: Trihexyphenidyl
Species: Homo sapiens
Database: Enrichr library LINCS L1000 Chem Pert Consensus Sigs
Set type: genes differentially expressed after treatment with a drug or compound
Resource: https://maayanlab.cloud/sigcom-lincs/#/Download

Up-regulated or higher (249):
ISOC1 HAL ABCC2 IGFBP2 S100A7 C5 CDC25B DFFB PIR TMEM123 TUBB2A UXS1 SLC16A1 SFN RORA P4HA1 MATN2 KYNU GDE1 IRS2 TSPAN7 SAR1B AKR1B10 CRISP3 PAH
PLOD2 CALML5 EPS8 BAG2 NME4 CEBPA GPR137B SPARCL1 RAB14 GSR AKR1C2 DST FBXO21 STAG3 AKR1C3 SERPINE2 SLC35D1 TMEM47 HPGD LPAR1 BIRC3 CPE CFD SCGB2A1 HSPA2
ZFP36L1 CCL20 DEGS1 OSMR DCBLD2 CKS2 EED BEX1 GPX1 CAST ROBO1 CTSV RASL12 PCK1 PSMD3 BDNF SALL1 COL21A1 COPA CNN3 NDRG1 IKBKB CLDND1 UPK1A FOXF1
STXBP6 CLC KRT5 CWH43 WNT5A CHN1 PLPP1 GRB14 MOAP1 MBP SERPINI1 CST3 CSRP2 PEX11A SMTN UBE2C PTS HSPA1A ZCCHC2 TMEM106B HACD2 ZNF395 CNIH4 CLU FRY
GCLC PFKP SPAG9 NFKBIB KANK1 TNFRSF21 RAMP1 SRPX UGT2A3 FLRT2 APOB AKR1C1 ENPP2 PPP2R5E TNC PCTP DEFB1 RCAN2 FAM13B STK39 ABCC4 CALM3 AGPAT5 HACD3 EPHX1
IARS2 MAPK1IP1L SPINK1 DMD TRMT112 IL7R GPNMB RGS2 SMC1A NR3C1 HIKESHI IGFBP5 CHRDL1 GNG11 CKS1B WASF1 PEA15 PDGFC CYB5A TMT1A DNAJC15 BSG XK TXN GRB7
SMS AOC3 NVL CHORDC1 NT5E TOX3 GSAP SGCB SAP30 ELOVL4 RADX MED17 HOXB2 OPN3 TBPL1 BCHE UBB GSN ACSL4 GADD45A MS4A3 CAV1 STK17A AKR1B1 POLR2I
GATM SFRP1 UBQLN2 ABL1 IGF2BP3 HSPA4 BPHL RAP2A METRN PRSS12 CRELD2 PIPOX ABCB6 EIF1AX YME1L1 SKP1 IPO13 NQO1 SLC3A1 SGMS1 CPM SPART SLC75A1 CD9 OVGP1
KIT SERPINF1 CSTA CITED2 AP1S2 CAV2 CALD1 SERPINB2 COL4A5 HSPA4L STOM ALDH1A1 DNAJA3 PTP4A1 DPT PPP2CA TMEM14B SLC4A4 ARID5B HMG20B CANT1 TRIM2 PTN LGALS3 NAXD
MKNK1 FXYD1 LRIG1 TMEM106C PANX1 BTG1 GPX3 PICALM ADIRF VANGL1 GGH CA2 ACOX2 WASHC4 CRYM SCRG1 LAPTM4B SLC38A4 PFN2 TMX4 SCGB1D2 NUP153 ANPEP FCER1A

Down-regulated or lower (248):
CDH17, MMP12, RUNX3, INHBA, PCK2, NEBL, CCR1, IL2RG, TCTN2, GAL, NPY1R, ATP1B3, COL1A1, KRT19, PDE4A, NAMPT, MMP11, HSPG2, ERBB2, FPGS, NCOR2, COX7A1, PAPSS2, CHI3L1, UCP2,
DACH1, VCAN, MAGED2, OLFML2B, ASS1, IKZF1, PROM1, PRR7, ATP9A, SH3TC1, TRIM44, ANOS1, OPHN1, ASPN, DUOX2, CYTL1, LZTFL1, IFI30, MYBPC1, HEY1, INHBB, ADCY2, ADAM12, CRISPLD2, MAGEA12,
PXDN, XPNPEP1, SOX11, NID2, SERPINA1, FGR, PRAME, GPX7, PLIN2, RTN2, FCN3, PODXL, MECOM, COL10A1, ARHGDIB, DOK5, TIMP2, KDM5D, DCN, KDELR3, LRBA, LRRC32, MMP7, MFAP2, C5AR1,
CD200, LAMB1, LAMC2, IFITM1, NFATC3, TREM1, SPOCK2, TRPS1, INSR, TMC5, EPB41L1, PTX3, MME, PIP, KRT7, TP53, KAZN, PLAAT3, CD55, KRT18, LXN, PLXNC1, CKM, RPH3AL, GALNT6,
CYP1A2, FBP1, TACSTD2, SLN, EIF5A, CACNA1D, TTN, ICAM2, CX3CL1, FPR1, POSTN, ACTA1, PCOLCE, LTF, EIF1AY, TFF1, GGT5, MXRA5, TNNT1, COQ8A, ALCAM, SLPI, TNFRSF1B, CSRP3, AEBP1,
ALDH3B1, MB, ARMCX6, BCL2A1, MPZL1, NFIB, SCNN1A, PHF20L1, MAGEA3, F13A1, TJP1, MICAL2, PWP1, MYH2, CASP10, RAP1GAP2, MARCO, RFTN1, BGN, NCF2, IGFBP4, TNNI1, MAGEA6, FXYD5, F5,
RRBP1, RAB27A, SHB, CD300A, MLF1, ENG, SLCO4A1, FKBP10, PGGHG, TM4SF1, COL6A1, NES, MYH10, PEG3, KLHL41, MAGEA4, CEMIP, TCIM, QPCT, LYZ, CALB1, EPCAM, ZNF423, NCOA1, CCL18,
NNMT, ISLR, PTGS2, MXRA7, CRIP1, FCGR3B, MYL1, CCN2, CLIC5, DLK1, GNAS, PLAC8, KLF6, SIRT3, WIPI1, RPS6KA2, RGS7, TNNC1, ARMCX3, S100A11, CD93, RAC2, TASP1, KLHDC2, CP,
MED13L, NLRP2, APOLD1, PLAUR, CHPT1, RGS10, CEACAM1, TAGLN, LIMCH1, CEACAM5, ACSL5, DLD, E2F5, NELL2, RUBCNL, ADGRF5, TCN1, COL3A1, PCP4, CST1, TBC1D16, CDKN1A, CYBA, LY75, ANXA3,
DNAJC12, MYO1F, GABRP, THBS2, SERPINB9, DDX21, DEPTOR, SCD5, MYL2, ADA2, ADD3, SOSTDC1, MAN2B1, LUM, PLXND1, AGR2, RRP8, FCER1G, CLEC7A, SLC26A2, ATP10A, SLCO1B3, CLEC11A
